Pravastatin (sodium)_J82
Homo sapiens, Harmonizome dataset Tahoe Therapeutics Tahoe 100M Perturbation Atlas

Pravastatin (sodium) perturbation in J82 cell line (Tahoe Therapeutics)

Set type: drug perturbation
Association: gene-drug perturbation associations by differential expression of gene following drug perturbation
Measurement: gene expression by RNA-seq

Increased expression (100):
- UGCG (UDP-glucose ceramide glucosyltransferase)
- TRIO (trio Rho guanine nucleotide exchange factor)
- AKAP12 (A-kinase anchoring protein 12)
- UBA6 (ubiquitin like modifier activating enzyme 6)
- ATP13A3 (ATPase 13A3)
- ABCA1 (ATP binding cassette subfamily A member 1)
- SOD2 (superoxide dismutase 2)
- ZNF841 (zinc finger protein 841)
- ZFP36L1 (ZFP36 like 1 zinc finger CCCH-type)
- HSP90AB1 (heat shock protein 90 alpha family class B member 1)
- B2M (beta-2-microglobulin)
- GBE1 (1,4-alpha-glucan branching enzyme 1)
- SLC2A3 (solute carrier family 2 member 3)
- PLOD2 (procollagen-lysine,2-oxoglutarate 5-dioxygenase 2)
- DLG1 (discs large MAGUK scaffold protein 1)
- ZNF292 (zinc finger protein 292)
- SLC12A8 (solute carrier family 12 member 8)
- B4GALT5 (beta-1,4-galactosyltransferase 5)
- SET (SET nuclear proto-oncogene)
- IGFBP3 (insulin like growth factor binding protein 3)
- KMT2E (lysine methyltransferase 2E (inactive))
- UACA (uveal autoantigen with coiled-coil domains and ankyrin repeats)
- PLIN2 (perilipin 2)
- NAV2 (neuron navigator 2)
- DTNA (dystrobrevin alpha)
- ADM (adrenomedullin)
- CCNL1 (cyclin L1)
- RBPJ (recombination signal binding protein for immunoglobulin kappa J region)
- ADAM9 (ADAM metallopeptidase domain 9)
- MSN (moesin)
- LIMA1 (LIM domain and actin binding 1)
- MYOF (myoferlin)
- MYH9 (myosin heavy chain 9)
- DRAM1 (DNA damage regulated autophagy modulator 1)
- TMSB4X (thymosin beta 4 X-linked)
- NUP58 (nucleoporin 58)
- PDE10A (phosphodiesterase 10A)
- VIM (vimentin)
- MMP12 (matrix metallopeptidase 12)
- TPM3 (tropomyosin 3)
- KMT2C (lysine methyltransferase 2C)
- HDGF (heparin binding growth factor)
- ZEB2 (zinc finger E-box binding homeobox 2)
- SDK1 (sidekick cell adhesion molecule 1)
- PCBP2 (poly(rC) binding protein 2)
- PTPRJ (protein tyrosine phosphatase receptor type J)
- MAP4K5 (mitogen-activated protein kinase kinase kinase kinase 5)
- SREK1 (splicing regulatory glutamic acid and lysine rich protein 1)
- MYL6 (myosin light chain 6)
- PIAS2 (protein inhibitor of activated STAT 2)
- ANKRD10 (ankyrin repeat domain 10)
- RAI1 (retinoic acid induced 1)
- S100A6 (S100 calcium binding protein A6)
- TRPC4 (transient receptor potential cation channel subfamily C member 4)
- ZMYM2 (zinc finger MYM-type containing 2)
- RAB8B (RAB8B, member RAS oncogene family)
- TOP2A (DNA topoisomerase II alpha)
- INSIG2 (insulin induced gene 2)
- FOSL1 (FOS like 1, AP-1 transcription factor subunit)
- RNF144B (ring finger protein 144B)
- YWHAG (tyrosine 3-monooxygenase/tryptophan 5-monooxygenase activation protein gamma)
- LUC7L3 (LUC7 like 3 pre-mRNA splicing factor)
- SRRM1 (serine and arginine repetitive matrix 1)
- FNDC3B (fibronectin type III domain containing 3B)
- CADM1 (cell adhesion molecule 1)
- SPOCK1 (SPARC (osteonectin), cwcv and kazal like domains proteoglycan 1)
- KTN1 (kinectin 1)
- HNRNPR (heterogeneous nuclear ribonucleoprotein R)
- VEGFA (vascular endothelial growth factor A)
- AFF1 (ALF transcription elongation factor 1)
- IGF2BP2 (insulin like growth factor 2 mRNA binding protein 2)
- FGFR1 (fibroblast growth factor receptor 1)
- ITCH (itchy E3 ubiquitin protein ligase)
- RAB6A (RAB6A, member RAS oncogene family)
- ANP32B (acidic nuclear phosphoprotein 32 family member B)
- WSB1 (WD repeat and SOCS box containing 1)
- PPP1R15A (protein phosphatase 1 regulatory subunit 15A)
- BASP1 (brain abundant membrane attached signal protein 1)
- POTEF (POTE ankyrin domain family member F)
- TNFAIP3 (TNF alpha induced protein 3)
- RBM25 (RNA binding motif protein 25)
- NGLY1 (N-glycanase 1)
- AXL (AXL receptor tyrosine kinase)
- STC2 (stanniocalcin 2)
- NCOR2 (nuclear receptor corepressor 2)
- HSP90AA1 (heat shock protein 90 alpha family class A member 1)
- ANKRD11 (ankyrin repeat domain 11)
- NKTR (natural killer cell triggering receptor)
- FBXO42 (F-box protein 42)
- FNBP4 (formin binding protein 4)
- FLNB (filamin B)
- BNIP3L (BCL2 interacting protein 3 like)
- RUNX1 (RUNX family transcription factor 1)
- PTPN1 (protein tyrosine phosphatase non-receptor type 1)
- DENND5A (DENN domain containing 5A)
- BHLHE40 (basic helix-loop-helix family member e40)
- TRPM7 (transient receptor potential cation channel subfamily M member 7)
- ESYT2 (extended synaptotagmin 2)
- DENND4C (DENN domain containing 4C)
- ANKRD33B (ankyrin repeat domain 33B)

Decreased expression (100):
GAPDH, HLA-B, HSPA5, EXT1, FTL, FTH1, LOC112694756, PHLDB2, ACTG1, TXNRD1, HLA-C, ARFGEF2, MT1X, STAU1, TPT1, SLIT2, GLIS3, ASAP1, HMGB1, ANXA2, OSMR, CTSD, TMSB10, AHNAK, RPL35A,
LOX, HSP90B1, CD44, ARF1, TUBB4B, IQGAP1, IARS1, PTPRG, MAP1B, FUS, RALY, INTS6, SMYD3, CCND1, UGGT2, MAP4, FN1, FLNA, PRRC2B, TUBB, NSD2, GNB1, SMURF2, EIF1, LAMP1,
DEK, NIPBL, LARP4B, ZBTB20, COL12A1, HDLBP, ABL2, EIF4G3, ANKLE2, VDAC1, PARP14, DCBLD2, RAB7A, SLC7A11, EIF4A1, RTN3, GOLGA3, ZSWIM6, ZXDC, PABPC1, DPYD, NABP1, COL4A2, ZNF804A, PSMB7,
RIMS2, SENP5, TEAD1, CANX, RANBP17, VCL, HNRNPK, GOLGB1, DDX5, CAVIN1, CDK12, DNAJA1, RRBP1, PLSCR1, YWHAB, MAP1LC3B, RNF168, FAF1, SPIDR, RPLP1, COPB2, E2F3, DIAPH3, EGR1, RPL38
